Organism: Homo sapiens
Source: Enrichr library LINCS L1000 Chem Pert
Set type: genes differentially expressed after treatment with a drug or compound
Resource: https://clue.io/

Up-regulated or higher (131):
AASS, ABCA5, ABCA6, ABCG4, ACAT2, AIRIM, ALDH1L1, ALDH7A1, ALOX5AP, ANKRD26, APMAP, AQP1, ARHGAP19, ARMC6, ATP5MJ, ATXN2L, AURKA, BAIAP2, BMP1, C6orf62, CARD8, CDC14B, CEP164, CHD8, CLDND1,
CLEC10A, CLEC16A, CLN8, CNOT1, CNPPD1, COIL, COPZ2, CPNE3, CPOX, DCAF11, DCLK1, DICER1, DUOX2, DXO, DYNC1LI1, DYRK2, EIF3B, ENPP1, ENTPD4, EPS8, FRMD4A, GADD45A, GAPDH, GDF10, GHR,
GLS, GOLGB1, GPC1, GUF1, GYPA, HADHA, HEMK1, HEXB, HSPH1, HTR5A, IDUA, IGFBP1, IGHM, IL16, IL22RA1, IL6ST, INPP5D, INVS, ITGB3, JAKMIP2, JMJD7, KAZALD1, KLF3-AS1, LAMB4, LHCGR,
LIG3, LIMS1, LSM14A, MARS1, MRPS16, NALF2, NEU2, NHLRC2, NOP14-AS1, NPBWR2, NPFF, NPRL3, NR0B1, NR0B2, NR2F6, NR3C2, NRF1, NRSN2, NRTN, OPRM1, P2RY2, P4HTM, PARD3, PHGDH, PKIG,
PLPBP, PMM2, PMP22, PMPCA, PNLIPRP2, PRAMEF11, PRPF18, PRPH, PYY, RBCK1, RNF34, RREB1, SLC26A1, SLC75A1, SND1-IT1, ST3GAL6, STAC, SYK, TANK, TAX1BP1, TCF3, TCF4, TCP11L1, TDRD3, TF,
THRA, TMT1A, USP1, WFDC8, XBP1, ZWINT

Down-regulated or lower (156):
OXCT1, SMNDC1, CSGALNACT2, HNRNPM, HADH, NGRN, ARMC8, ETFB, ANKRD10, CAPNS1, PAK4, WASHC5, GTF3A, PIP4K2B, GATA2, CDKL5, COX5B, EXOSC4, ARHGEF40, CSNK1E, MSH6, ACSL5, CYRIA, ACACB, DEGS1,
ACAP1, EGR1, ARHGAP28, INF2, LAGE3, EIF3M, LSR, ARHGAP35, ATP2C1, HES1, CDK10, ZC2HC1C, EVX1, ASCL1, CALML5, AHSP, EDA, STAT5B, ALDH4A1, CD47, ELMO1, TFDP1, FERMT2, GK, ING1,
COL5A1, CAMK2B, AGK, APOBEC3C, CASP10, SORBS3, FRAT1, CACYBP, DAXX, VAT1, SLC38A6, SPTAN1, CPPED1, HMG20B, ACVRL1, DGCR5, CD84, FGF18, CD86, ARFIP2, VPS26C, FTSJ1, CPNE1, ADAMTS2, NIPSNAP1,
GFI1B, CTNND1, ACO2, CYB5B, ELOC, CAMSAP1, KARS1, AKR1A1, BTN3A1, CROCC, COL4A6, GART, C2CD2, SLC29A1, DCTN1, EMX1, TSPAN6, COL1A1, ADGRB3, EGFR, ASMT, MYL9, DOK4, APC2, NPY4R,
GAR1, CENPE, DICER1, GPER1, NRG1, NRAS, CDC42EP2, NUP93, PPIG, ASS1, COMP, BCS1L, PYGL, HROB, CALY, NPC1, CALB2, CRLF2, GOLPH3, BAD, BABAM2, CTDSPL, ARHGAP1, VPS28, CBLB,
ANK3, ATF7IP, COG7, RPN1, CALU, ASB1, EBNA1BP2, ITGB5, PSME2, CSPG5, ATP5MJ, ASF1A, RPL31, GTF2A2, DCUN1D2, COL17A1, KAT6A, CRHR2, ASB9, DBN1, GPATCH3, CD6, INPP4B, ANKRD36BP2, LYRM9,
LRPAP1, ATP5PD, CR2, INTS3, EGR4, AKIRIN2-AS1

Gene set: CPC006 VCAP 6H-BRD-A36630025-0.35
